Organism: Homo sapiens
Source: Harmonizome dataset LINCS L1000 CMAP Signatures of Differentially Expressed Genes for Small Molecules
Set type: small molecule perturbation
Association: gene-small molecule associations by differential expression of gene following small molecule perturbation
Measurement: gene expression by L1000 assay

Increased expression (88):
- SHMT2 (serine hydroxymethyltransferase 2)
- AZGP1 (alpha-2-glycoprotein 1, zinc-binding)
- PMAIP1 (phorbol-12-myristate-13-acetate-induced protein 1)
- CXCL3 (C-X-C motif chemokine ligand 3)
- DUSP6 (dual specificity phosphatase 6)
- EPRS1 (glutamyl-prolyl-tRNA synthetase 1)
- IGLJ3 (immunoglobulin lambda joining 3)
- TSC22D3 (TSC22 domain family member 3)
- MT1E (metallothionein 1E)
- MT1X (metallothionein 1X)
- FOSB (FosB proto-oncogene, AP-1 transcription factor subunit)
- SLC39A14 (solute carrier family 39 member 14)
- PHGDH (phosphoglycerate dehydrogenase)
- GFPT1 (glutamine--fructose-6-phosphate transaminase 1)
- TCEA1 (transcription elongation factor A1)
- GARS1 (glycyl-tRNA synthetase 1)
- ATF3 (activating transcription factor 3)
- PCSK1 (proprotein convertase subtilisin/kexin type 1)
- SLC1A4 (solute carrier family 1 member 4)
- GUSBP11 (GUSB pseudogene 11)
- PSAT1 (phosphoserine aminotransferase 1)
- IGHM (immunoglobulin heavy constant mu)
- CARS1 (cysteinyl-tRNA synthetase 1)
- MPO (myeloperoxidase)
- GRIA2 (glutamate ionotropic receptor AMPA type subunit 2)
- LY6E (lymphocyte antigen 6 family member E)
- LGALS2 (galectin 2)
- CD55 (CD55 molecule (Cromer blood group))
- LDLR (low density lipoprotein receptor)
- HSPA5 (heat shock protein family A (Hsp70) member 5)
- WARS1 (tryptophanyl-tRNA synthetase 1)
- DNAJB9 (DnaJ heat shock protein family (Hsp40) member B9)
- HYOU1 (hypoxia up-regulated 1)
- JCHAIN (joining chain of multimeric IgA and IgM)
- CLIC4 (CLIC family member 4)
- ASNS (asparagine synthetase (glutamine-hydrolyzing))
- RRAS2 (RAS related 2)
- PEG3 (paternally expressed 3)
- KLF4 (KLF transcription factor 4)
- PHLDA1 (pleckstrin homology like domain family A member 1)
- HNMT (histamine N-methyltransferase)
- NR4A2 (nuclear receptor subfamily 4 group A member 2)
- NUPR1 (nuclear protein 1, transcriptional regulator)
- IGL (immunoglobulin lambda locus)
- SERPINA1 (serpin family A member 1)
- IGFBP5 (insulin like growth factor binding protein 5)
- CXCL2 (C-X-C motif chemokine ligand 2)
- PTGS2 (prostaglandin-endoperoxide synthase 2)
- MCL1 (MCL1 apoptosis regulator, BCL2 family member)
- EIF5A (eukaryotic translation initiation factor 5A)
- SLC38A2 (solute carrier family 38 member 2)
- NT5E (5'-nucleotidase ecto)
- SNAI2 (snail family transcriptional repressor 2)
- HSPA13 (heat shock protein family A (Hsp70) member 13)
- ARG2 (arginase 2)
- YARS1 (tyrosyl-tRNA synthetase 1)
- STC2 (stanniocalcin 2)
- CTSH (cathepsin H)
- RGCC (regulator of cell cycle)
- HERPUD1 (homocysteine inducible ER protein with ubiquitin like domain 1)
- FBP1 (fructose-bisphosphatase 1)
- NFIL3 (nuclear factor, interleukin 3 regulated)
- CYTIP (cytohesin 1 interacting protein)
- TES (testin LIM domain protein)
- 1060P11.3
- FKBP11 (FKBP prolyl isomerase 11)
- DDIT4 (DNA damage inducible transcript 4)
- SERPINE1 (serpin family E member 1)
- PDIA3 (protein disulfide isomerase family A member 3)
- DUSP5 (dual specificity phosphatase 5)
- PLAC8 (placenta associated 8)
- SCGB1D2 (secretoglobin family 1D member 2)
- VEGFA (vascular endothelial growth factor A)
- XBP1 (X-box binding protein 1)
- DDIT3 (DNA damage inducible transcript 3)
- SLC3A2 (solute carrier family 3 member 2)
- AARS1 (alanyl-tRNA synthetase 1)
- SARS1 (seryl-tRNA synthetase 1)
- SLC7A1 (solute carrier family 7 member 1)
- GADD45B (growth arrest and DNA damage inducible beta)
- CTH (cystathionine gamma-lyase)
- PCK2 (phosphoenolpyruvate carboxykinase 2, mitochondrial)
- IGKV4-1 (immunoglobulin kappa variable 4-1)
- ATF4 (activating transcription factor 4)
- MT1G (metallothionein 1G)
- MAFF (MAF bZIP transcription factor F)
- RGS1 (regulator of G protein signaling 1)
- TARS1 (threonyl-tRNA synthetase 1)

Decreased expression (26):
- AK1 (adenylate kinase 1)
- ANK3 (ankyrin 3)
- ATP6V1D (ATPase H+ transporting V1 subunit D)
- B4GALT5 (beta-1,4-galactosyltransferase 5)
- CCNF (cyclin F)
- CDKN2C (cyclin dependent kinase inhibitor 2C)
- CRYAB (crystallin alpha B)
- EFNB2 (ephrin B2)
- GNG11 (G protein subunit gamma 11)
- GPX3 (glutathione peroxidase 3)
- HSPA1A (heat shock protein family A (Hsp70) member 1A)
- HSPA2 (heat shock protein family A (Hsp70) member 2)
- HSPB8 (heat shock protein family B (small) member 8)
- LAPTM4B (lysosomal protein transmembrane 4 beta)
- MYBPC1 (myosin binding protein C1)
- MYLK (myosin light chain kinase)
- NFIB (nuclear factor I B)
- NRCAM (neuronal cell adhesion molecule)
- RFC5 (replication factor C subunit 5)
- RHOF (ras homolog family member F, filopodia associated)
- RPL27A (ribosomal protein L27a)
- RPL37A (ribosomal protein L37a)
- RPL38 (ribosomal protein L38)
- SLPI (secretory leukocyte peptidase inhibitor)
- TGFBR2 (transforming growth factor beta receptor 2)
- TMEM164 (transmembrane protein 164)

Set: BRD-K64642496_-666_A549_6.0_h_40.0_um
